# LJP007 HCC515 24H-CGP-60474-0.04

Organism: Homo sapiens
Source: Enrichr library LINCS L1000 Chem Pert
Set type: genes differentially expressed after treatment with a drug or compound
Resource: https://clue.io/

Up-regulated or higher (138):
ABHD2, ADAM12, ADGRF5, ADH1B, AKR1C3, ALCAM, ALDH1A3, ALDH5A1, ANOS1, ANXA10, APLP2, AQP1, ATF3, ATP6V0B, ATXN1, BHMT2, C1QTNF3, CADM1, CAV1, CCN2, CCR2, CD47, CD52, CDC42, CDH6,
CFI, CHI3L1, CKLF, CLDN10, CLU, CMTM6, COG7, COL2A1, COXFA4L2, CTSD, CTSL, CTTN, CYBA, CYP1B1, DHRS7, DMTF1, DNPH1, DST, DUSP10, ECM1, EDEM1, EEF1A2, EFNB2, EGFL6, EGR1,
EGR3, EIF4G3, EIF5A, ELOB, EMP3, ENO2, ENPEP, EPHX1, FBLN1, FBP1, FMO2, FOLR1, FOS, FOSB, FOSL1, GALNT12, GBP1, GCLC, GDE1, GNG10, GPX3, GRIA2, GUSBP3, HBEGF, HLA-DPA1,
HLA-DQA1, HSPB8, IDS, IFI6, ITPR1, KCNE4, KCNJ15, KYNU, LAMC1, LAMP2, LAMP3, LGALS2, MAN2B2, ME1, MN1, MSX1, MXI1, MYC, NDUFA1, NQO1, P4HTM, PDK4, PDZK1, PERP, PIEZO2,
PRDX2, PRKCB, PROS1, PTHLH, PXMP2, REG1A, REL, RETREG1, RGS5, S100A4, SEL1L3, SH2D1A, SLC17A3, SLC37A4, SLC7A11, SLCO1B3, SNX10, SPOCK1, SPP1, STC1, TFPI2, TGFBI, TGM2, TIMP3, TIPARP,
TM7SF2, TNFRSF12A, TNNT1, TRAF3IP3, TSPAN6, TSPAN7, TUSC3, UGCG, UQCRQ, VEGFA, ZNF264, ZNF318, ZNF91

Down-regulated or lower (96):
TOB1, PTGER2, JMJD6, CCNB2, IGKV1-5, KPNA2, RAD23B, HSP90AA1, RGS2, SPDL1, SYNCRIP, TLE1, PSMG1, S100A9, PTX3, SRSF1, CDK1, CEACAM7, TCN1, GABRP, LSM6, IVNS1ABP, DNAJA1, HSPH1, MRPL12,
TLE4, DCN, CDC42EP4, IGKC, BPHL, PSD3, GLUL, AUTS2, FCGBP, NR1H2, MARCKS, FABP1, XBP1, UGT2B17, SMC4, SCGB2A2, IGL, TCP1, GINS1, EIF4A3, CCNA2, ACSL3, ATP1B1, G3BP1, PCLAF,
IL1R2, FBL, WDR45B, SFRP1, MYO6, TXLNA, LRRC8D, CA1, STIP1, CDC20, MKNK2, HMGB2, MPO, CANT1, COL3A1, PIP, LUM, LTF, PKM, VCAN, KRT14, COL16A1, NMI, PBK, VGLL4,
CD24, TYMS, HEPH, IGHM, XPO1, KRT15, CEACAM1, HSPA1A, IDH3B, JADE2, HSPA8, PCNA, ABCF3, GUSBP11, TOP2A, S100A7, NOP56, USP1, SOX4, KRT5, UAP1
